# Proline 152 Abolishes Cognate GSE119654 1

Organism: Homo sapiens
Source: Enrichr library RNAseq Automatic GEO Signatures Human
Set type: genes differentially expressed between conditions of a GEO RNA-seq study

Up-regulated or higher (250):
ABHD4, ABRAXAS1, ADGRB1, ADGRG1, AHCYL1, AHNAK, AKAP9, AL109923.1, ANKHD1, ANKRD12, ANTXR1, AP000769.1, APLP2, ARG1, ARHGEF4, ARID4B, ARMCX1, ARMCX3, ARMCX6, ARSJ, ASH1L, ATM, ATOSA, ATP10D, ATP2B4,
ATR, ATRX, ATXN1, BBX, BCL2L11, BIVM-ERCC5, BLTP1, BRWD3, BTAF1, BTN3A1, BZW1P2, C4B_2, CA11, CALCOCO1, CAMK2D, CASTOR3P, CBX6, CCDC93, CCN3, CCPG1, CD74, CH17-264B6.3, CH507-9B2.1, CHGB, CLMN,
CLMP, CNTRL, COL11A1, COPB2, CPE, CREB5, CREBRF, CREG2, CRYBG3, CTC-429P9.4, CUL4B, CXADR, CYBRD1, DCBLD2, DMXL1, DOCK1, DPYD, DST, DTNA, DUSP1, DYNC2H1, EBF3, EDEM3, EIF3A, EIF4A2,
EIF4B, EIF4G3, EPHA4, FAM156A, FAM3C2P, FBN2, FOXO4, GABRE, GAGE2E, GCC2, GOLGB1, GPER1, GPRASP2, GPRASP3, GPRC5A, H2AC6, H6PD, HBB, HBG2, HBP1, HIPK1, HIVEP1, HLA-DPA1, HLA-DQB1, HLA-DRA,
HLA-DRB3, HMCN1, HMOX1, HNRNPH2, HSPH1, HTRA1, IDS, IFFO2, IGF1R, IKBKGP1, IL13RA2, INHBA, ITGB1P1, JMJD1C, KDM4C, KDM5A, KDM5B, KLHL24, KNDC1, KRT79, LAMC2, LDB1, LPAR3, LRP1B, LRP6,
LRRK2, LTBP1, LUZP1, MACROH2A2, MAP2, MAP4K4, MAPRE2, MARCHF8, MARF1, MMP1, MORC4, MPDZ, MT-ND5, MT1X, MTMR1, MUC15, MXI1, MYCBP2, NBAS, NBR1, NDRG1, NIBAN1, NPAS2, NPR3, NR4A1,
NRIP1, NUTM2D, NXF2, OCRL, OGA, OGT, OLA1P3, P4HA1, PALM2AKAP2, PARP14, PARP4, PARP9, PBXIP1, PCDHGA3, PCF11, PCSK5, PDCD4, PGPEP1, PHC1P1, PHF21A, PJA2, PLAG1, PPIP5K1, PPL, PRKAB2,
PSAP, PSD3, PTPN22, RALGDS, RANBP2, RBPJ, RESF1, RFX3, RLF, RP11-302B13.5, RP11-61N20.3, RP11-717K11.2, RP5-864K19.6, RPS3AP22, SAA2, SATB1, SCN9A, SEC31A, SFMBT2, SFRP1, SH3PXD2A, SIDT2, SLC12A6, SLC25A36, SLC35E2B,
SLC5A3, SLFN5, SLK, SLX1B, SNED1, SPEN, SQSTM1, SSC5D, STAG2, STC1, STEAP3, SYNE1, SYNPO, TBC1D8B, TFPI, THOC2, TIAM1, TIE1, TMEM39A, TNFSF15, TNIK, TPR, TRPM7, TRPS1, TSHZ3,
TTC3, UBXN7, USP53, VPS13A, VPS13B, VPS13C, VPS8, VWA5A, WDR11, WDR19, WWTR1, XIAP, ZBTB20, ZFC3H1, ZFHX4, ZFTA, ZKSCAN8, ZMAT1, ZNF251, ZNF292, ZNF33B, ZNF436, ZNF75D, ZRANB1, ZZZ3

Down-regulated or lower (250):
ABHD3, AC002310.11, AC005229.5, AC104534.3, AC136612.1, ADA, ADISSP, AEN, AFAP1L2, ALAS1, ALDH1A3, ALYREF, APOC1, APOE, APRT, ATAD3B, ATP13A4, ATP5ME, AURKB, BASP1, BIRC5, BLOC1S5-TXNDC5, BOLA2, BOLA2B, BOLA3,
BSCL2, C1QBP, C1QL1, C8orf58, CALB2, CAMK2N2, CAV2, CCDC86, CCNJL, CD70, CDC42EP2, CDCA3, CDCA5, CDKN3, CDT1, CENPO, CENPV, CEP15, CH17-264B6.4, CHCHD10, CHRNB1, CKS1B, CLDN10, CLMB, COA3,
COCH, COL5A3, COPS9, COX6A1, CPM, CTD-2510F5.6, CYBA, CYCS, DCTPP1, DHRS11, DNER, DPEP3, DPYSL5, DRAP1, DSCC1, DTYMK, DUT, EBP, EEF2KMT, EIF3CL, EIF5A, ELOC, ENO3, ENY2, EOMES,
F12, FABP5, FADS2, FAM110A, FAM133A, FASN, FBLIM1, FDPS, FJX1, FOXM1, FUCA2, GCSH, GH1, GPS2, GSTP1, GTPBP6, H2AX, HDDC2, HES1, HES4, HES6, HHIP, HJURP, IDI1, IGF2,
IGFBP4, IGHM, IGSF3, IMPA2, INA, INSIG1, ISOC2, ITGAE, JAG1, JPT1, KIF18B, KREMEN2, LAMC3, LCAT, LDLR, LIMD2, LITAF, LPAR2, LSM2, LYN, MAGEA2B, MAOA, MAP3K14, MAPK11, MARCHF4,
MDK, MEIOB, MMP7, MRPL12, MRPL23, MRPL38, MSH5-SAPCD1, MTFR2, MVK, MYBL1, MYBL2, MYH14, MYO10, MZT1, NAA38, NALF2, NDUFAF8, NDUFB2, NDUFS6, NECAB2, NHERF1, NKX2-5, NMUR1, NT5C3B, NT5M,
OLFM2, OVCA2, P2RX5, PAQR4, PARVB, PCSK1N, PDF, PFN1, PGP, PHF7, PHYHIPL, PIMREG, PKMYT1, PLEKHO1, PLK1, PNKD, PNMA2, POC1A, POP7, PRADC1, PRDM1, PRDX4, PTPRN2, PUDP, PYCR1,
RALGPS2, RANGRF, RASSF1, RBP7, RBX1, RCN3, RECQL4, REEP4, RELB, RFK, RFLNA, RFLNB, RGS19, RIMKLA, RP11-163G10.2, RP11-345J4.5, RP11-641D5.1, RP4-583P15.15, RPL39L, RPP25, RRM2, RRS1, RTN2, SAC3D1, SDF2L1,
SERINC2, SERPINA3, SF3B5, SHPK, SKA1, SLC25A10, SLC25A6, SLC2A6, SLC35F1, SLC47A1, SLCO4A1, SLIRP, SMO, SMOC2, SNRNP25, SNTA1, SOCS2, SPIRE2, SPTSSA, SRM, STARD5, STAT6, STIMATE-MUSTN1, STMN3, STRA13,
SULT1A3, SYNGR2, TGFB2, TK1, TM4SF18, TMEM200B, TMEM256, TMEM97, TNFRSF1B, TNFSF9, TREX1, TRIP13, TROAP, TSEN54, TSPAN33, TUBB2B, TUBG1, TYMS, UBBP4, UBE2S, UQCC5, WNT5B, WNT9A, YBX2, ZC3HC1

Study: GSE119654
